Gene list: CPC005 HT29 6H-nitrofurazone-10.0
Species: Homo sapiens
Database: Enrichr library LINCS L1000 Chem Pert
Set type: genes differentially expressed after treatment with a drug or compound
Resource: https://clue.io/

Up-regulated or higher (59):
ANK2 APMAP APOBEC3G ARFRP1 ARHGAP33 ASCC3 ASPH B9D2 BMP15 BMP2K CCR2 CD207 CDC14A CDC14B CEP104 CEP85 CIRBP CYP2R1 DCAF6 DNAJC6 DOCK9 DPEP1 DPT DR1 DTX2P1-UPK3BP1-PMS2P11
DUSP3 ENPP1 ESYT1 ETAA1 FOXJ3 GGA2 HES1 HLA-DRA HNRNPA3 ISL1 JUN KCNA1 LAMB4 LIG3 MEST NRG1 NUP188 PGM1 PMP22 PRKX PTGDR PTPN22 RARB RENBP RFNG
ST8SIA3 STK17A SUB1 TCP10L3 TGFB2 TMEM230 TOB2 WDR26 ZNF132

Down-regulated or lower (54):
ABHD17A ALOX5AP ALX3 AOX1 APEH ARPC2 ATF5 BCL2L10 BEX4 BNC2 C14orf93 CA4 CCL18 CCL5 CCT8 CHIC2 CLEC1B CSTF2T CTSS DHFR DHTKD1 DPF2 DPP6 DUSP4 DYNLT3
EFCAB11 EHMT1 EIF2B3 ENOPH1 EPAS1 EPS8L2 ERBB2 FKBP1A FUBP1 GABBR1 GMNN GNL3L GPR137 GRB14 HDAC6 IL16 MICALL1 MMP1 NALF2 NIPSNAP1 PIK3C2B SMC4 STMN1 TLE1 TXNRD1
URI1 WASHC3 ZNF821 ZNF862
